Genomics Non-Nf2 Meningioma Development GSE156211 5
Homo sapiens, Enrichr library RNAseq Automatic GEO Signatures Human

Study: GSE156211
Set type: genes differentially expressed between conditions of a GEO RNA-seq study

Up-regulated or higher (250):
SLC20A2, ELAPOR2, SCAMP5, ADAMTS15, PHLPP1, RNF144B, ADRA1B, TNFSF15, IGFN1, INPP4B, ENPP1, NPAS2, SOCS2, NHSL1, ZIC2, KISS1, NAALAD2, ANK1, DDX3Y, ADCY8, AKAP12, SLC39A8, TLE4, DNAJC15, EPDR1,
KCTD12, MID1, SIX2, EMCN, P3H2, TBC1D8, DMD, NR2F2, ARHGAP28, ARHGAP29, RP11-692N5.2, MTND4P12, TRPC4, ANKRD33B, HCAR1, SEMA5A, CYRIA, BMP5, PLEKHG3, ARHGEF16, SOX7, ABTB3, ENPEP, UGT8, GABRA3,
B3GALT1, TMEM171, CREB5, STAC, SERPIND1, BTBD3, COCH, MPP4, TUFT1, NID2, MDFI, PELI1, ADAM12, CHST15, ADGRL4, BEX1, CDH5, HAPLN1, FOXD1, SIX1, ENDOD1, MATN2, QRFPR, LCP1, SPP1,
ID4, TINAGL1, CPPED1, EBF1, NQO2, FAM43A, LHFPL6, SRGN, USP9Y, SDC2, ADM, CNR1, ALX1, SERPINE2, VGLL4, KDM5D, OAS1, KCNE3, PDE1A, PPP1R12B, ANKRD18A, SEC14L1, RASGRP2, UTY, EMILIN2,
GSTM1, DAAM2, TEK, CRY1, SH3D19, RP11-467L13.5, IKZF2, ABLIM1, TMEM204, SLC26A4, DRC11, MTCO3P22, LRRN3, GALNT5, EYA1, LMO2, MAB21L1, ST6GAL2, GLIPR1, APOLD1, PEG10, TBX15, SPTLC3, NT5E, PRKG2,
HPSE, CPS1, RP11-169K16.8, ARSL, ARNT2, TLL1, PLPP3, ALX4, CDK6, EPSTI1, FHIP1A, ARHGDIB, B3GNT7, CD55, NRG1, TDRD1, BOC, DYSF, PRRX1, FHL1, FAR2, SASH1, COL4A4, S1PR3, KLF5,
CABLES1, PLCE1, KLF11, ERAP2, LIPH, FMN1, CADPS2, THSD4, AGAP7P, SMOC1, KCNQ3, DSC3, LY6K, CYP26B1, ABI3BP, THEM6, KRT7, STOM, GAS1, TMEM71, TXLNGY, SHC3, FRMD6, EGFLAM, USP43,
NRARP, ZIC3, ATP8A2, ARHGAP26, MTND4P24, AR, SLC3A2, EDNRA, LZTS1, LOXL1, AGTPBP1, RORB, RP11-259P6.3, RNF182, KITLG, OMD, KIF21A, FOSL1, CRACR2A, SAMD4A, AMOTL1, TACSTD2, ASB9, ART4, GDF6,
ST6GAL1, SLC7A5, ST6GALNAC3, EPB41L3, RPS4Y1, NAV2, PLCL2, ZFHX3, TNFRSF1B, NEDD4L, TES, CD83, BACH1, SETBP1, SLC22A23, GREM1, TJP2, TNFRSF11B, HHIP, ZIC5, TMEM131L, GPC4, CCDC88C, PTPRB, TNFSF18,
CLMN, CMTM8, SH2D1B, PPP1R1B, FGL2, SLC16A12, ZFY, TGFB2, PLA2G4A, PLCB1, RBM20, MSX1, CYP4X1, TLR4, HBEGF, IQSEC3, ZIC1, EIF1AY, CDH8, FRAS1, PAWR, NTN4, DMRTA1, FOXP1, ECSCR

Down-regulated or lower (250):
ABCC3 ABLIM3 AC004556.1 ACVRL1 ADAMTS2 ADCY7 ADD1 ADGRE2 ADORA2BP1 AGPAT3 AKAP10 ALDH1A3 ALDH2 ANGPTL2 ANKFY1 ANO6 APCDD1L APOBEC3G APOL1 APOL3 ASAP3 ATP11A B3GNT9 BACE1 BLVRA
BRSK1 BST2 C1QTNF1 C1QTNF5 C1R C1S CAMK2N1 CAPN1 CCDC69 CCN4 CD44 CD68 CDK19 CGREF1 CHRM2 CLEC11A CLEC14A CLEC2B COPZ2 CPT1C CRAT CRELD1 CTSB CTSH CTSZ
CYGB DDO DGLUCY DIPK1A DKK3 DLG5 DNASE2 DPP4 DPP7 DPYSL3 DZIP1 EEF1GP1 ELMOD1 EMID1 ENPP2 EPB41 EPHB2 EPHB6 EPOR EVI5 EYA4 FBLN2 FKBP9 FMOD FOXF1
FOXL2 FZD6 G0S2 GABBR2 GALNT6 GATD3 GCNT1 GHDC GLDN GLI2 GNG2 GOSR1 GPC6 GPR37 GRK3 GSTT1 GSTT2B H6PD HAND2 HIP1 HLA-A HLA-F HLX HOXB3 HOXB6
HOXB7 HOXC10 HOXC11 HOXC4 HOXC5 HOXC6 HOXC8 HOXC9 HOXD8 HPCAL1 HSD11B1 HSPA12A HSPA13 HTRA3 ICAM5 IDH2 IFITM1 IFNAR2 IL10RB IL15RA IL20RB IL22RA1 IP6K3 ITGB5 ITPKA
JAKMIP2 KCNIP3 KCNQ5 KCTD3 KDELR1 KREMEN1 LARS2 LIFR LMBRD1 LRFN5 LXN MAP1A MCTP2 MEIS1 MFGE8 MFSD6 MMP2 MOCOS MRAS MT1L MXRA8 NALCN NALF1 NBL1 NDRG4
NHLRC2 NIPAL3 NKD2 NR1H4 NR5A2 NTNG1 OSBPL5 PAAF1 PARP3 PCBP4 PCDH10 PCDH7 PDE3B PDE5A PEX6 PIEZO2 PITX1 PKDCC PLAU PLEKHB1 PLPPR2 PLXDC2 PODNL1 PPARA PRAF2
PSMB9 PTPRU PWP2 PYGO1 RAB21 RASGRF2 REEP2 RMI2 RP11-159J3.1 RP11-162P23.2 RP11-371A22.1 RP11-834C11.12 RPS6KA6 SATB2 SCMH1 SELENON SEMA4B SERPING1 SH3PXD2A SH3RF3 SIMC1 SLC12A7 SLC12A8 SLC13A3 SLC16A3
SLC17A9 SLC2A10 SLC35E2B SLC4A4 SLC6A8 SLC7A2 SLCO3A1 SLITRK5 SMIM14 SNAP25 SOAT1 SPECC1 SPRED3 SRRM3 SUSD3 SYTL2 TAP1 TBX2 TBX5 TDRD7 THY1 TIMP1 TMEM100 TMEM200B TMEM200C
TMEM245 TMEM98 TMTC1 TNS1 TOX2 TPST1 TRPA1 TSHZ3 TSPAN13 TSPAN18 TSSC2 TYRP1 UBE2L6 UNC5C USP44 VAT1L VAV2 VWA5A WDTC1 WIPF1 WT1 ZFAND6 ZFP3 ZFYVE28 ZNF714
